Organism: Homo sapiens
Source: LncRNA2Target, expression changes after lncRNA knockdown or overexpression

Genes that go up (190):
AATBC, ADCY10, AMN, ARHGEF39, ASB7, ASXL3, AURKA, BMP3, BRCC3P1, BTBD18, BUB1B, C5AR2, CACNA1G-AS1, CAMK4, CASC18, CC2D2B, CCDC85A, CCND1, CD33, CDC7, CENPO, CENPW, CHAF1B, CIB2, CLVS1,
CRYBG2, CUL2, DBIL5P2, DDX54, DMBT1, DNA2, DNAJB1P1, DRD1, DTL, EGOT, EMC3-AS1, EPHA5, EPN2-AS1, ETV4, EXOC3L4, EZR-AS1, FAM133A, FGF17, FLG, FOXL2NB, FOXM1, FYB1, GALNT5, GDF11, GPATCH4,
GUSBP5, HCP5, HMGB3, HNRNPA1P25, HNRNPRP1, HOXC-AS2, IHH, IMP4, ITGAX, JCHAIN, KCND2, KCNJ4, KIF20B, KIF2C, KIF3C, KLF11, KLF2P4, KLHL32, KNSTRN, KRABD2, KRT18P4, KRT18P60, LBR, LCP1, LEF1-AS1,
LHFPL3, LINC00330, LINC00862, LINC00971, LINC00996, LINC01546, LINC01632, LINC01664, LINC01668, LINC02133, LINC02269, LINC03040, LOC107987423, LYG1, MCM10, MESTIT1, MGAT5B, MPHOSPH9, MRPL43, MRPL52, MS4A14, MTHFD1, MTND6P21, MYBL2, MYL11,
NANOGNBP2, NANOGP7, NFATC2IP, NFE2L3P1, NLRP4, NOL7, NREP, NRM, NSG2, NTRK3, NUCKS1, OR4F15, OR8B12, OSTCP8, PDIA6, PHB1P11, PKD1L1, PKN3, PLEKHG6, PLK1, POLE3, POLR1F, POU4F3, PRC1-AS1, PRCD,
PROSER2-AS1, PSG9, PTGER1, PYROXD1, RAB13, RAB5A, RBBP8, RBP7, RCN3, RMST, RN7SKP271, RN7SL23P, RN7SL395P, RN7SL774P, RNY1P12, RP1L1, RPL11P3, RPL19P20, RPL36AP48, RPL37AP1, RPL7AP30, RPL8P2, RPS29P5, RPS7P10, RPSAP3,
RS1, RSRC1, SLAMF7, SLC34A2, SLC5A5, SLU7, SMC2-DT, SMIM10L2B-AS1, SNORA14A, SNRPCP16, SP140L, ST3GAL6-AS1, STIP1P3, SUCLA2P1, SUV39H1, SV2B, TAF15, TBXA2R, THBS2, TICRR, TLR7, TMEM171, TMEM200C, TMEM89, TMPRSS5,
TNNI3K, TPPP3, TRIM71, TRPM8, TTLL11, TWSG1, USP8P1, VN1R42P, WASF3-AS1, WSCD2, WWC2-AS2, ZAP70, ZMYND19P1, ZNF812P, ZNF92

Genes that go down (222):
AANAT, ABCG5, ABI2, ACKR4, ACP5, ADAM20, ADAM28, ADAMTS9-AS1, AEBP1, AK4P3, AKR1C1, ALK, ANKDD1B, APOA1-AS, AQP1, ATP13A3-DT, BLNK, BOK-AS1, BOLA2P3, BTN3A1, C16orf86, C1GALT1P1, CABP1, CAMK2D, CBR3-AS1,
CCDC39-AS1, CDH1, CDH9, CEACAM16, CETN4P, CLIP1-AS1, CNTF, COXFA4L3, CSNK1A1P1, CYP2F1, CYP3A43, DHX9P1, DLGAP1-AS2, DNAJC5B, EDIL3, EEF1GP5, EIF1B-AS1, ENPP7P11, ESRG, FBXW11P1, FGF13, FHAD1, FREM2-AS1, FSBP, FTH1P2,
GAPDHP70, GAS8-AS1, GDPD2, GEM, GHRL, GLI1, GP6, GPSM3, GRM4, GSR, GTF2IP11, GUCY2F, HHIPL2, HID1-AS1, HK3, HLX-AS1, HM13, HNRNPA3P13, HOXA6, HSD17B2, HYAL1, IGBP1-AS1, IGFALS, IL18, IL2,
JAKMIP1-DT, KCNG4, KCTD16, KCTD19, KIAA1549L, KIF9-AS1, KISS1R, KIZ-AS1, KRT18P31, LAIR1, LANCL1, LDLRAD1, LGALS8, LHFPL4, LINC00604, LINC00877, LINC01095, LINC01143, LINC01289, LINC01362, LINC01378, LINC01426, LINC01515, LINC01570, LINC01667,
LINC01768, LINC01798, LINC01840, LINC02009, LINC02067, LINC02142, LINC02327, LINC02363, LINC02384, LINC02397, LINC02412, LINC02572, LINC02693, LINC02902, LTBP3, LYZL1, MEF2D, MIAT, MIR3178, MIR4258, MRPS28, MTND5P12, MTRNR2L1, NCAM2, NDUFB8P2,
NEK10, NME9, NPIPB8, OLFML2B, ONECUT3, OR2AG2, OR2V2, OR6C4, OR6C66P, OR7E102P, OR7E13P, OR7E25P, P2RY4, PAK5, PCDH18, PCMTD1P3, PDCL3P7, PDPN, PEAK3, PLA2R1, PM20D1, PROZ, PRR29-AS1, PRRT3-AS1, PSMD10P2,
PWAR6, RAMP2-AS1, RASGRF1, RBP2, RGS22, RN7SL151P, RN7SL208P, RN7SL339P, RN7SL455P, RN7SL510P, RN7SL809P, RNU4-25P, RNU6-1045P, RNU6-1136P, RNU6ATAC35P, RPL23AP81, RPL31P63, RPL36AP15, RPL3P3, RPS15AP36, RPS24, RPS26P49, RRN3P1, RYR3, SAPCD1,
SCGB2A1, SCRG1, SGK2, SHH, SIDT1-AS1, SIRPG-AS1, SLC12A8, SLC15A1, SLC23A3, SLC24A3, SLC25A15P4, SLC35D1, SNX6P1, SPATA31J1, SPMIP5, ST8SIA1, STAB1, STRCP1, STXBP6, STYXL2, SYNPR, TAS2R30, TBX3, TBX6, TCTA,
TFAP2B, THAP6, TIMP4, TM4SF19, TMBIM7P, TMEM92, TMEM9B, TNFRSF9, TOM1L2, TRAF3IP3, TRPM3, TTC7B, UBAC2, UBE2NP1, UBE2V1P1, USP32P1, USP9Y, VPS36, XIST, YBX2P1, ZC3H10, ZNF90P1

Experiment: lncRNA152 experiment 246
